Organism: Homo sapiens
Source: Enrichr library LINCS L1000 Chem Pert
Set type: genes differentially expressed after treatment with a drug or compound
Resource: https://clue.io/

Up-regulated or higher (92):
EI24, TG, ANGEL2, CASQ2, FRMPD4, NR3C1, CLEC1B, PDE4DIP, ARHGAP26, DBP, EHMT1, TRPM3, CTNNA1, DOCK2, PPP1R7, PHC1, MLN, UTP14A, REEP4, EPS8L2, PKLR, AAK1, HAVCR1, FBXO24, WNT7A,
CCDC25, ACTL7A, IGHM, ZNF148, ING1, CIB2, EDA2R, KCNQ1, NR0B1, IL16, NR4A3, RREB1, CALU, ADAMTS7, ADARB1, IFT81, NRF1, CD44, HSPA1L, IGFALS, WSB2, NR0B2, ALG8, TIMM44, PPP2R5D,
ELOC, KATNA1, AGRN, ATXN2L, ITSN1, ADRA1A, IL27RA, DTNA, DICER1, CBLB, CYP1A2, IQCC, ALDOA, RPA1, ADRB3, KDM4C, ITGA7, NPEPL1, NOP14-AS1, AK2, LDB3, NPTN, EID1, DRD1, SNRPD3,
ALOX5AP, HNRNPH2, ITGA2B, FKBP1A, CROCCP3, ITGA8, INF2, PRL, KIF18B, APOE, PHKB, RIPOR1, NRXN2, IGF2R, HTR5A, DYNC1LI2, PPCDC

Down-regulated or lower (227):
SLC25A14, LINC00597, ADAM11, CALU, CCT6A, ELAC1, SLC52A1, GNAS, CYP3A43, AMACR, ATP8B4, BHLHE40, CCNT2, FKBP4, GNG11, ARG2, GOSR2, KIF14, CEP135, CRLF2, CRB1, AVPR1A, RAC2, FLOT1, C5,
FUBP3, HCG4, DNALI1, CCNL1, DEGS1, PPIC, DOCK6, CSNK2A1, CD84, BNIP3L, ICAM1, KLHL21, FLAD1, DNAJA3, COG4, ACAT1, ANXA11, ECH1, GNA12, DMAC2L, OGFOD3, CSTF2T, CSTF1, TOMM70, GNAL,
AMDHD2, PHGDH, STAT5B, PLSCR3, COL9A1, BMS1, CDH1, GOSR1, RAB3GAP1, GPR31, ARRB2, GFER, RAD51C, ATAD3A, AKT3, CCND3, AIPL1, FOLH1, EVL, C3, BMAL2, PAXBP1, ATP4B, BSPRY, ATP9A,
ASMTL-AS1, CASP3, FAM149B1, CA4, ASGR2, CWH43, COPS7A, STUB1, ABLIM1, CYLD, PCM1, PSIP1, DHRS2, CTRL, HEG1, H4C5, DCAF8, MELK, EGFR, METRN, PLAAT1, ARHGAP25, HSD17B11, ABCA1, PSME2,
FLNB, ARL4D, ARHGAP44, DAP, GABRB2, OXA1L, B3GALNT1, ABCD2, SYP, CCKBR, ANXA4, TIMP2, HLA-C, ACAP1, GJB1, FKSG49, ACOT9, HOXD10, EIF2B1, AGRP, GLRX, CBR3, VAPB, CALCA, JMJD6,
EHD1, HAND2, AADAC, TRMT5, MNAT1, PRPF31, CSF3, CCT8, FCAR, CCDC198, CALCOCO1, CDC37, EML3, CDC42BPA, ANKRD10, ANGPTL2, PAN2, ADCY10, DCLK2, L1CAM, CENPC, LPGAT1, FGFR2, NNT, FUT7,
ABCF1, KHDC4, JPT2, DEPDC5, DPYSL3, CASP6, FAM13A, COL8A1, ADAMTS1, CHTOP, COL6A1, HBS1L, BRF2, MAP2K5, CYP27B1, ACVRL1, ADAMTSL4, BAZ2A, ADAM22, SKIC2, BBS9, CBFB, NRBP1, FOXA2, JADE2,
COL9A2, ZNF586, H2AX, ACTN2, CKB, AURKA, CCN2, CREBBP, DYNLL1, CD83, WASF3, DCAF13, HDAC6, C11orf24, SPR, CYP20A1, GALNS, ATXN7L1, ACTB, AUP1, DAPP1, CLEC16A, CHI3L1, SH3BP5, ARHGAP32,
GYG2, HROB, RPIA, PPAT, H2BC10, CD6, HDGFL3, SLC35A1, GAL, CLDN11, ANXA5, CRIM1, EED, ATP2B4, HFE, CAMK2N1, BLTP2, CRHR1, HEMK1, GLUL, EXOC3, ALX4, FDFT1, HIKESHI, DEK,
AOAH, CNTNAP2

Gene set: CPC008 HCC515 6H-BRD-K77681376-10.0
